Gene list: CPC018 MCF7 6H-nsc 3852-10.0
Species: Homo sapiens
Database: Enrichr library LINCS L1000 Chem Pert
Set type: genes differentially expressed after treatment with a drug or compound
Resource: https://clue.io/

Up-regulated or higher (91):
- GTF2H3 (general transcription factor IIH subunit 3)
- AKR1B1 (aldo-keto reductase family 1 member B)
- RHOV (ras homolog family member V)
- APEH (acylaminoacyl-peptide hydrolase)
- NXT1 (nuclear transport factor 2 like export factor 1)
- IFT122 (intraflagellar transport 122)
- CLN3 (CLN3 lysosomal/endosomal transmembrane protein, battenin)
- CDHR1 (cadherin related family member 1)
- ENC1 (ectodermal-neural cortex 1)
- CCDC81 (coiled-coil domain containing 81)
- UBQLN2 (ubiquilin 2)
- LAP3 (leucine aminopeptidase 3)
- ARL4A (ARF like GTPase 4A)
- PODNL1 (podocan like 1)
- C2orf68 (chromosome 2 open reading frame 68)
- RAD50 (RAD50 double strand break repair protein)
- RNF34 (ring finger protein 34)
- DYNC2LI1 (dynein cytoplasmic 2 light intermediate chain 1)
- HOMER2 (homer scaffold protein 2)
- BCLAF1 (BCL2 associated transcription factor 1)
- TAF1A (TATA-box binding protein associated factor, RNA polymerase I subunit A)
- CCL25 (C-C motif chemokine ligand 25)
- GPR22 (G protein-coupled receptor 22)
- HEMK1 (HemK methyltransferase 1, mitochondrial release factors N(5)-glutamine)
- LOXL1 (lysyl oxidase like 1)
- HSP90B1 (heat shock protein 90 beta family member 1)
- HNRNPAB (heterogeneous nuclear ribonucleoprotein A/B)
- INVS (inversin)
- AMT (aminomethyltransferase)
- B3GALT1 (beta-1,3-galactosyltransferase 1)
- SYNGR3 (synaptogyrin 3)
- ERGIC3 (ERGIC and golgi 3)
- ANK1 (ankyrin 1)
- PTK2B (protein tyrosine kinase 2 beta)
- PNLIPRP2 (pancreatic lipase related protein 2 (gene/pseudogene))
- KANSL1L (KAT8 regulatory NSL complex subunit 1 like)
- PKP3 (plakophilin 3)
- BHMT2 (betaine--homocysteine S-methyltransferase 2)
- TLCD3A (TLC domain containing 3A)
- FOXC2 (forkhead box C2)
- CDKN1A (cyclin dependent kinase inhibitor 1A)
- SLC27A3 (solute carrier family 27 member 3)
- MAPRE3 (microtubule associated protein RP/EB family member 3)
- CCR3 (C-C motif chemokine receptor 3)
- CDC45 (cell division cycle 45)
- DICER1 (dicer 1, ribonuclease III)
- DTL (denticleless E3 ubiquitin protein ligase adapter)
- SH3BP5 (SH3 domain binding protein 5)
- IDUA (alpha-L-iduronidase)
- CALM3 (calmodulin 3)
- LYRM1 (LYR motif containing 1)
- KAT7 (lysine acetyltransferase 7)
- ACTG1 (actin gamma 1)
- ELAVL2 (ELAV like RNA binding protein 2)
- TMEM258 (transmembrane protein 258)
- ALDOB (aldolase, fructose-bisphosphate B)
- KHDRBS3 (KH RNA binding domain containing, signal transduction associated 3)
- UBE2C (ubiquitin conjugating enzyme E2 C)
- MAU2 (MAU2 sister chromatid cohesion factor)
- MISP (mitotic spindle positioning)
- AMZ2 (archaelysin family metallopeptidase 2)
- SPACA9 (sperm acrosome associated 9)
- ACVR1 (activin A receptor type 1)
- CFH (complement factor H)
- ADH5 (alcohol dehydrogenase 5 (class III), chi polypeptide)
- L1CAM (L1 cell adhesion molecule)
- ERLIN1 (ER lipid raft associated 1)
- BIRC2 (baculoviral IAP repeat containing 2)
- LRFN4 (leucine rich repeat and fibronectin type III domain containing 4)
- EDEM3 (ER degradation enhancing alpha-mannosidase like protein 3)
- DDB2 (damage specific DNA binding protein 2)
- ARFRP1 (ARF related protein 1)
- PROS1 (protein S)
- DAPK1 (death associated protein kinase 1)
- ATP6V1E1 (ATPase H+ transporting V1 subunit E1)
- CPNE6 (copine 6)
- F13B (coagulation factor XIII B chain)
- KCNN1 (potassium calcium-activated channel subfamily N member 1)
- CACFD1 (calcium channel flower domain containing 1)
- PRY (PTPN13 like Y-linked)
- CCR9 (C-C motif chemokine receptor 9)
- USP14 (ubiquitin specific peptidase 14)
- APBB2 (amyloid beta precursor protein binding family B member 2)
- CRY2 (cryptochrome circadian regulator 2)
- IGHM (immunoglobulin heavy constant mu)
- HSPH1 (heat shock protein family H (Hsp110) member 1)
- AASS (aminoadipate-semialdehyde synthase)
- JPT2 (Jupiter microtubule associated homolog 2)
- ANXA7 (annexin A7)
- FAM234B (family with sequence similarity 234 member B)
- CASKIN2 (CASK interacting protein 2)

Down-regulated or lower (40):
ACSF2, AKAP13, ALDOC, ARHGEF17, ARID4B, ATP2A3, ATP9A, BCL2L1, CAPRIN1, CCDC33, CCDC40, CD47, DAXX, DCP1A, DDR2, DIPK2B, EID1, FZD1, GPR161, HESX1, HLA-DRA, IGHM, INF2, KBTBD11, KLK8,
LINC01565, LRPAP1, MTCL1, NET1, NOP14-AS1, NPY4R, PFKL, PLK1, PRUNE1, RETREG2, SATB1, SPAG7, STAT5B, TAPBPL, TMEM230
